Organism: Homo sapiens
Source: Harmonizome dataset LINCS L1000 CMAP Signatures of Differentially Expressed Genes for Small Molecules
Set type: small molecule perturbation
Association: gene-small molecule associations by differential expression of gene following small molecule perturbation
Measurement: gene expression by L1000 assay

Increased expression (28):
1060P11.3 CBX1 CCNG2 CSTA DYNLT3 ELF5 GLS GPER1 HEBP1 HLA-DMA IRX5 ITFG1 LAPTM4B LTF MB MINDY1 MXI1 NREP OSR2 PIK3R3 PRSS8 RAB9A SCPEP1 SLC38A1 SNX11
TACSTD2 TOB1 VTCN1

Decreased expression (45):
- SPRED2 (sprouty related EVH1 domain containing 2)
- F2RL1 (F2R like trypsin receptor 1)
- TIAM1 (TIAM Rac1 associated GEF 1)
- LIPG (lipase G, endothelial type)
- ASPH (aspartate beta-hydroxylase)
- CDH11 (cadherin 11)
- EPHB2 (EPH receptor B2)
- LMNB1 (lamin B1)
- DUOX2 (dual oxidase 2)
- CA12 (carbonic anhydrase 12)
- PRSS23 (serine protease 23)
- PPARG (peroxisome proliferator activated receptor gamma)
- EPYC (epiphycan)
- THBS2 (thrombospondin 2)
- AKR1B10 (aldo-keto reductase family 1 member B10)
- ITGB5 (integrin subunit beta 5)
- CDH17 (cadherin 17)
- AGR2 (anterior gradient 2, protein disulphide isomerase family member)
- MMP9 (matrix metallopeptidase 9)
- TSPAN8 (tetraspanin 8)
- DUSP4 (dual specificity phosphatase 4)
- SRGN (serglycin)
- TFF3 (trefoil factor 3)
- FAT1 (FAT atypical cadherin 1)
- RFC2 (replication factor C subunit 2)
- GPX2 (glutathione peroxidase 2)
- SERPINH1 (serpin family H member 1)
- MUC2 (mucin 2, oligomeric mucus/gel-forming)
- CXCL8 (C-X-C motif chemokine ligand 8)
- PYGL (glycogen phosphorylase L)
- INPP4B (inositol polyphosphate-4-phosphatase type II B)
- LOXL1 (lysyl oxidase like 1)
- PFKFB3 (6-phosphofructo-2-kinase/fructose-2,6-biphosphatase 3)
- MMP12 (matrix metallopeptidase 12)
- BHLHE41 (basic helix-loop-helix family member e41)
- S100P (S100 calcium binding protein P)
- PLAT (plasminogen activator, tissue type)
- EGR1 (early growth response 1)
- CCND1 (cyclin D1)
- BHLHE40 (basic helix-loop-helix family member e40)
- EGR3 (early growth response 3)
- FABP5 (fatty acid binding protein 5)
- SERPINE2 (serpin family E member 2)
- LGALS4 (galectin 4)
- CXCL3 (C-X-C motif chemokine ligand 3)

Gene list: BRD-K57080016_selumetinib_MCF7_24_h_3.33_um
